Organism: Homo sapiens
Source: Enrichr library L1000 Kinase and GPCR Perturbations
Set type: genes differentially expressed after knockdown, knockout, mutation or overexpression of the named gene
Resource: https://clue.io/

Up-regulated or higher (300):
SAMHD1, SPAM1, CYP11A1, GLRA2, APIP, HMBS, LMO4, CUL2, SLC1A7, AGK, UROD, OTUD3, KANSL2, HEXA-AS1, SCAF4, STATH, NDUFV2, KRTAP1-3, HDAC4, CCDC25, CCDC90B, PTMS, ST8SIA3, SLC4A1, PRKCQ,
CEP41, PROP1, LAMC3, NDUFA9, NUP107, HERC6, TSPAN2, LINC00115, DOT1L, HOXD11, MCTP2, HOXD10, SSX7, ADAMTS8, NUP58, FAAP100, TRDV3, MRPS10, MRPL35, MAP2K5, GJA5, ENOPH1, LOC100505960, MYO9B, GGH,
PYHIN1, MCC, UGGT2, WSCD2, PDHX, TOP3A, HCG26, TFAP2A, FRMPD4, GRIN2A, R3HDM1, PAK4, KCNC2, RPLP0, COQ8A, PAPPA2, ZNF816, EFNA3, LGALS14, RBL1, VSTM4, RPL9, DDA1, ANGEL1, BCAT1,
CUEDC1, LPCAT3, PDSS2, H2AJ, SPART, CNIH3, STEEP1, TRMT9B, ELK1, SELENOF, OXT, CCPG1, BBS10, POP4, ATR, TSC22D3, APOL3, NR0B2, MTMR3, ASPM, MCOLN1, MRPS22, ANGEL2, SLC35B1, RFXAP,
TMEM106C, VAMP4, POLR2A, QTRT1, GNAI1, DUX4L8, COQ3, CRYBA4, ABCD1, KCNV1, POLRMT, RPL23A, H2BC13, TTC21B, SLC19A2, VWA8, BAIAP2, FOXD3, ZCCHC4, EIF4H, BZW2, PLA2G5, MCHR1, NUP205, PRKAG2,
ZNF226, ASCL3, SMIM8, AIMP2, SUGP2, HS6ST1, TMEM123, MRPS11, SPRR1B, CEBPD, PLPPR4, RPS27, BRF2, ACBD4, UMOD, PDPK1, NDUFA5, MRPS18B, RPS10, CADM3, PHEX, LEPR, ZBTB7B, LARP7, CHAF1B,
CNKSR2, TK2, APOD, NFKBIB, WNK1, CD209, LONP2, USP18, CDC23, TACR2, LOC100506469, SLC9A3, OR5I1, LYVE1, RPS18, PAK5, FOLR2, CHRNB4, IBTK, CRYL1, THAP4, GAD2, SLC1A4, MIEF1, ATP12A,
SLC24A1, HOXB8, UTP11, IKZF2, RABGGTB, ARHGAP5, MPC2, MRPS14, DNAJC6, C1orf21, MARCHF5, CEP70, SLCO2B1, REPS1, SUPT7L, KCNC3, FLJ11710, MAN2A2, SLC4A5, GHRH, TBCE, HCN4, H2BC12L, KLHL4, SLC25A14,
MASP2, RPL8, METTL5, CPA2, HSP90B1, TXNRD3, STX11, SDC3, MOBP, IFI44L, IL22, POU2F1, BCLAF1, HR44, UNC93A, NPHS2, RPL41, LINC01565, GABRQ, SMAD2, FASTKD5, LOC92249, DLK2, NCR1, TUFT1,
MCTS1, MMP27, HUNK, OTOF, LOC100507619, MDN1, APOOL, GART, RIF1, CC2D2B, HDAC11, KMT2D, PHB2, SAXO6, NOTCH1, PRB4, OR3A1, POU4F1, KRT19P2, AMACR, SAP18, MBNL3, CCL13, MOGAT2, OR7C1,
SCN1A, CASP2, ANKHD1, LZTS1, ACSM1, RPS4X, CYFIP1, SDHB, GRP, PRPF6, S1PR2, IFT52, MANEA, ZNF692, RPL7A, NMT1, CCDC88C, SMIM2, OR2J2, PSMD5, VPS13B, EPS15L1, ATP6V1B1, GFOD1, PMM1,
DTNA, LINC02249, SPAG6, MRPL34, FOXN3-AS2, NFYC, RER1, ZNHIT6, ZNF395, SPP1, DDX28, CYSLTR2, RPL32, TAFAZZIN, NUP210, CPVL, FAM114A2, AATF, CRKL, RMI1, RPL7, CLEC4M, FAM120C, HTR1A, VAV3

Down-regulated or lower (300):
IRGC, NGB, GPSM3, TP53AIP1, SPRED2, KIR2DS5, RNF40, ARMC7, GSN-AS1, UCP3, OSBPL7, STYK1, PHOX2A, NOVA2, BAZ2B, SULT4A1, HTR1D, CYP4F8, LRP1B, LYPLA2P1, PHLDB1, ZBTB17, APOBEC2, PIAS4, RNF13,
FAM114A1, GLP1R, KATNB1, GRAP2, PAGE1, PEX16, OR7E156P, ZNF154, BMP2K, PAX7, IRF4, RHOT2, DDX4, SPAG11A, OGG1, CACNG4, GABRB2, S100A4, HAPLN2, JMJD6, KRT3, TES, NFKBIA, CHST15, WNT8B,
ABCB9, NACA2, LZTR1, ZFP64, ME3, GSDMD, NAT8B, TUT7, LOC100130331, ART3, TTC23, P3H4, ZIC3, UTS2, IQSEC2, LRP5, ELL, GRIP1, SNCB, GIGYF2, H3-3B, ARID3B, RETREG1, FTCD, ENDOU,
HACD3, NDUFS2, ELL2, RBM5, ITGA5, TBC1D29P, SLC25A31, CCDC40, CSF3, JRK, RAD9A, SQSTM1, F12, AVPR1A, XPA, PDK2, TEDAR, SIPA1, SCN11A, JMJD4, SNX29, TMEM50A, YJU2, ODC1, CCDC121,
SLC8B1, H3C7, IGF2BP2, PBOV1, TGIF2, ITGA3, RTEL1, MGAT4B, FOXH1, AKAP4, PIN1, AK5, CRY2, LIMS2, CNPY2, PAOX, NRG1, SLC35C1, TMEM151B, CNGB1, RPL35A, GPR87, DCLK2, CLN5, ADGRD2,
CBX2, PRKACA, GPR45, ATXN3, PPFIA4, RMND5B, UBE3C, IZUMO4, MTHFR, TADA3, NDUFS7, TRBV10-2, TSSC4, DNAJB5, DNAJB4, SOX1, PARP8, USB1, LRRC14, TNP2, C13ORF41, EMX1, HABP4, FGFR1, DPF1,
TRIM26, NPY2R, ITGB4, BTBD7, YTHDF3, TSKS, ELP6, DHRS7, ADAP1, FZD7, UROS, DENND3, MGAT5, FGF23, ZFHX2, ZFHX3, PDX1, CRYGB, CA5BP1, RIOK3, TLX2, MYO10, PRR7, STX6, PDE6A,
TMEM143, TMCC2, NIN, ATP2C1, ATG4B, OSBP2, PROZ, TP53BP2, F13B, FGF5, MISP, TFR2, TP53TG5, LDHAL6B, TRPA1, FIS1, GRN, FCN2, RGR, KIAA1654, RNF103, TBC1D10B, DNAJA4, RBMY2FP, MAGEA11,
NFKB1, USP8, CDKN2A-AS1, PHF11, RNF10, RAB30, SMG7, PRLH, IVD, CALCR, AQP8, RAB40B, IDS, SDHA, PCDHA2, SAFB, GAREM1, VWA7, ABCF3, AP1S1, GPX2, CPLANE1, E2F4, CTSZ, LTBR,
CALR, LSR, OR3A2, ASL, PACC1, C2CD5, RSU1, FOXB1, CDK3, CREB1, CDK17, SYDE1, NRAP, OPA3, SPHK2, GPR65, GNAT1, CHMP4A, SH3BGRL3, LRRC41, SLC12A1, ASAP2, POLG2, HMGXB3, GEMIN8,
UBR4, HCFC1, INE1, CEMP1, NFKB2, VCL, TCL6, CYP2C19, RUFY2, INSRR, TWF2, VIP, PINK1, IARS2, LYPLA2, ATOSB, CFLAR, JAK3, PIN1P1, ETV2, POLR2I, ZDHHC3, SSTR5, CABP2, IRF3,
ZDHHC18, SPEF1, HTR7, GAB1, RBMXL2, ZNF276, TEF, FGF6, ARPIN, FAM131B, HOXD9, KLRA1P, NCDN, MED16, EXOG, ARHGAP1, ADORA1, LINC00837, KRT84, PTGER4, SNTA1, ANKRD34C, GPR135, C2orf42, AKAP10

Set: MAST4 knockdown 96h MCF7
